SCN9A knockdown 96h HA1E
Homo sapiens, Enrichr library L1000 Kinase and GPCR Perturbations

Set type: genes differentially expressed after knockdown, knockout, mutation or overexpression of the named gene
Resource: https://clue.io/

Up-regulated or higher (300):
ABCF2, ABHD11, ACKR5, ACOT7, ACRV1, ACSS3, ADCY1, ADGRE3, ALLC, AMFR, ANGEL2, ANGPTL8, ANP32A-IT1, APC, AQP6, ARFIP1, ARHGAP45, ARL4D, ARMH3, ASMTL-AS1, ATG5, ATP4B, BAIAP3, BIN3-IT1, BMAL1,
BRDT, BRIX1, BST1, BTRC, C2, C2CD3, C6orf15, C6orf47, CCDC28A, CCN6, CDC34, CDHR2, CDK20, CDK5R1, CEBPZ, CEP104, CEP15, CEP192, CHAT, CHRNA5, CKS1B, CNOT4, CNOT6, COQ3, COX4I1,
COX7A2, CPN1, CROCC, CRYBA4, CST5, CSTF2T, CTAGE1, CXCR4, CYB5B, CYLC2, CYP2R1, DAZL, DCAF8, DCLRE1A, DDN, DGCR5, DHODH, DKFZP434A062, DKKL1, DLGAP4, DNPEP, DOCK5, DRICH1, EDRF1, EFCAB6,
EFR3B, EGR4, EIF5A2, ELL2, ENOX2, ERCC3, ETV5, EVI5, FAM106A, FAM32A, FANCA, FARP2, FETUB, FGF21, FKBP2, GAPDH, GARS1, GGA2, GGCX, GJB5, GLP2R, GNL3L, GPR85, GRK3, GTPBP1,
GUCY1A2, H2AC4, H3C1, HAUS5, HEATR1, HERC4, HK1, HSPA9, HSPBAP1, IDE, IFT81, IL7, INHBE, IRGC, IZUMO4, KCNA2, KCNC2, KCNC4, KCNJ4, KCNQ1, KDM4D, KIAA1549L, KLF10, KLF17P1, KLHDC10,
KLHL20, KLHL21, KMT2D, KPNA6, LAPTM4A, LCOR, LDB1, LIPA, LOC100131510, LOC100287483, LOC81691, LTB4R2, LYZL6, MADCAM1, MAGOH2P, MAP3K3, MAP4K3, MCL1, METTL4, MFAP3L, MFN1, MGAT5, MMP27, MRM3, MRPL18,
MRPS18C, MRPS22, MST1L, MTF2, MTHFSD, MTO1, MTX2, MYL10, N4BP2L1, NAA40, NDST4, NDUFA2, NEU2, NEURL1, NKAIN1, NME6, NNAT, NPEPPS, NPY5R, NRTN, NSUN7, NTHL1, NUDT7, NUP42, NUP50,
NXT2, OCRL, OSGIN2, PART1, PCDHA5, PCYT1B, PDE7B, PECR, PGAM1, PHTF2, PI4K2A, PIGG, PIK3C3, PLAGL2, POT1, PPIA, PPP1R17, PRKAG2, PRSS53, PSG7, PSMD2, PTEN, PTTG1IP, PUS3, QTMAN,
RAB38, RAB6A, RAC1, RFC4, RIMS2, RLBP1, RNF32, RPL23A, RPL39, RPLP1, RPS10, RPS19, RPS20, RPS23, RPS28, S1PR4, SAP30L, SCAP, SEC24B, SEL1L, SEMA4F, SERPINB4, SH3GL3, SHARPIN, SIAH1,
SIN3B, SLC1A5, SLC25A14, SLC26A6, SLC4A5, SLC68A1, SLC6A7, SLC9A2, SMNDC1, SMPDL3B, SND1, SNRK, SNRNP200, SPAG11B, SREK1IP1, SRGAP3, STEAP1B, STMN3, STX3, TACR1, TADA3, TAF7L, TARS2, TBC1D22A, TBX1,
TEAD3, TEX28, TFDP1, TGIF2, THRA, THRB, TLR1, TLR8, TMCO6, TMEM45A, TOM1L1, TOP3A, TPT1, TRAP1, TRAPPC12, TRMT13, TRMU, TRPC3, TRPC7, TSBP1, TSPAN12, TUBGCP5, UQCRQ, URB1, USP29,
VASH1, VAV2, VPS13A, VPS37C, VPS39, WDTC1, XCR1, XKR8, XPNPEP3, YEATS4, YIPF4, YY2, ZBED4, ZNF135, ZNF177, ZNF200, ZNF281, ZNF304, ZNF384, ZNF385D, ZNF518A, ZNF654, ZNF780B, ZNF787, ZNF839

Down-regulated or lower (300):
ABCB11, ABCB8, ADAM19, AGPAT3, AHSP, AMELY, ANK1, ANK2, ANO1, ANXA2P3, APC2, APH1A, ARAP1, ARHGAP10, ATG7, ATP2B3, ATP5MC2, ATXN7L1, AVPR2, BARX2, BCL3, BFSP2, BRWD1, BTF3, CACNA1B,
CAPN10, CAPN11, CAPN9, CAPZB, CCAR2, CCDC28B, CCN2, CCZ1, CDR1, CFAP410, CHRDL1, CHRNB3, CHRNE, CIDEA, CLCN1, CNTN6, COL4A4, CORT, CPAP, CPLX2, CRABP2, CSN1S1, CSTF2, CT55, CT62,
CYP24A1, DES, DESI1, DHFR, DISC1, DLAT, DNAJC3, DNAJC8, DNASE2B, DNM1, DRG2, EDN1, EEF2KMT, EHD2, EHMT2, ENTPD2, EPHA7, EPHB2, EPYC, ERAP1, ERGIC3, EYA3, F12, FAM110D, FAM186A,
FAM224A, FAM66D, FCAR, FGF18, FGF8, FLJ11710, FRK, GADD45G, GLYAT, GNAT1, GNAT3, GNRH2, GOLIM4, GP6, GPAA1, GPR39, GRB10, GRK2, GTF3C4, HCFC1R1, HNRNPA0, HOXB8, HOXD9, HROB, HSD17B4,
HSPB2, HSPG2, HTR6, HTR7P1, IBA57, IFNAR2, IGLV6-57, IL10, IL36A, INO80B, IQSEC3, ITGA2B, ITGB1BP1, JMJD7, JPH2, JPH3, JPT2, KANK1, KCNC1, KCNF1, KCNQ1DN, KCNV2, KIAA1661, KIR3DX1, KLF15,
KRT24, KRT75, KRTAP1-3, LHX5, LIMK1, LIMS1, LOC100131532, LOC282997, LOC284244, LPAR4, LRP1, LRRC75B, LSM12, MAP2K2, MAPKAP1, MARCHF6, MCM3AP-AS1, MEOX1, MID1, MIF, MITF, MLANA, MLL4, MMP19, MMS19,
MNT, MPV17, MRC2, MSH4, MTHFR, MYH14, MYH6, NAGLU, NCAM1, NCBP2, NCR1, NDUFA5, NDUFAF5, NELFE, NENF, NGDN, NKAPD1, NME3, NPAS3, NRIP2, NTM, NUDT6, OBSCN, OPRL1, OR7E19P,
OSM, PACS2, PADI1, PCBP3, PCDHB13, PDE6A, PDGFB, PDLIM4, PDS5B, PDXK, PEX10, PFDN1, PHAF1, PHF20L1, PHLDB1, PIGZ, PIK3CB, PIK3R5, PITPNC1, PKP3, PLD2, PLEKHM2, PNN, POGK, POM121,
PORCN, PPIL2, PRKCE, PRSS1, PSPN, PTH2R, PTPN6, PTPRA, PXDN, RABL6, RAI1, RARB, RASAL2, RASSF7, RBMS2, RCE1, RGS6, RHOD, RHOQ, RNASEH2A, RNF2, RPL3L, RPL7, RPS29, RPS6KB2,
RREB1, RSPH6A, RSU1, RTCB, RUNX2, RWDD2B, SAP30L-AS1, SATB1, SCN2B, SDHAP1, SEC14L4, SEMA3D, SETMAR, SF3B1, SH3YL1, SIGLEC15, SIRT5, SLC25A11, SLC30A5, SLC39A4, SLC39A8, SLC52A2, SLC5A2, SLC6A20, SLCO2B1,
SNTB2, SNX15, SOCS3, SOX30, SPATA31C2, SSTR1, SSTR5, STAG3L4, STUB1, STX12, TAF13, TAF1C, TAFAZZIN, TCF15, TCL6, TERF2IP, TGFB1, TGFBI, TIMM8A, TINF2, TLX3, TMCO1, TMEM208, TMEM39A, TMEM51,
TNFRSF12A, TOLLIP, TP53BP2, TPMT, TRAPPC13, TRAPPC9, TRBV10-2, UBE2E1, UGDH, ULK4, USP11, VASH2, VAT1, VCX2, YES1, YJU2, ZBTB7C, ZFAND5, ZIC1, ZMYM4, ZNF16, ZNF185, ZNF24, ZNF778, ZPR1P1
